# fosfosal-4239

Organism: Homo sapiens
Source: Harmonizome dataset CMAP Signatures of Differentially Expressed Genes for Small Molecules
Set type: small molecule perturbation
Association: gene-small molecule associations by differential expression of gene following small molecule perturbation
Measurement: gene expression by microarray

Increased expression (98):
- ACTN2 (actinin alpha 2)
- ADAP2 (ArfGAP with dual PH domains 2)
- ADGRL2 (adhesion G protein-coupled receptor L2)
- ADRA1D (adrenoceptor alpha 1D)
- AKR1D1 (aldo-keto reductase family 1 member D1)
- ALDOB (aldolase, fructose-bisphosphate B)
- ARHGAP33 (Rho GTPase activating protein 33)
- ATP6V0A1 (ATPase H+ transporting V0 subunit a1)
- ATXN7L1 (ataxin 7 like 1)
- BDKRB1 (bradykinin receptor B1)
- BIRC7 (baculoviral IAP repeat containing 7)
- C7 (complement C7)
- CD93 (CD93 molecule)
- CHST1 (carbohydrate sulfotransferase 1)
- CLCN6 (Cl-/H+ antiporter 6)
- CLEC1B (C-type lectin domain family 1 member B)
- CR1 (complement C3b/C4b receptor 1 (Knops blood group))
- CSF1 (colony stimulating factor 1)
- CTDSPL (CTD small phosphatase like)
- CTRC (chymotrypsin C)
- CXCL13 (C-X-C motif chemokine ligand 13)
- DCTN2 (dynactin subunit 2)
- DEFA5 (defensin alpha 5)
- DHRS12 (dehydrogenase/reductase 12)
- ELF5 (E74 like ETS transcription factor 5)
- ENO3 (enolase 3)
- ESR1 (estrogen receptor 1)
- FAM162A (family with sequence similarity 162 member A)
- FLOT1 (flotillin 1)
- FRZB (frizzled related protein)
- FUT6 (fucosyltransferase 6)
- GALC (galactosylceramidase)
- GLB1L (galactosidase beta 1 like)
- GRIK5 (glutamate ionotropic receptor kainate type subunit 5)
- HEG1 (heart development protein with EGF like domains 1)
- HPN (hepsin)
- HROB (homologous recombination factor with OB-fold)
- HTR4 (5-hydroxytryptamine receptor 4)
- ITIH2 (inter-alpha-trypsin inhibitor heavy chain 2)
- KCNA2 (potassium voltage-gated channel subfamily A member 2)
- KLF4 (KLF transcription factor 4)
- L3MBTL1 (L3MBTL histone methyl-lysine binding protein 1)
- LEFTY1 (left-right determination factor 1)
- LPL (lipoprotein lipase)
- MAGEA5P (MAGE family member A5, pseudogene)
- MAP2K6 (mitogen-activated protein kinase kinase 6)
- MAPK8IP3 (mitogen-activated protein kinase 8 interacting protein 3)
- MLC1 (modulator of VRAC current 1)
- MST1 (macrophage stimulating 1)
- MUC3A (mucin 3A, cell surface associated)
- MUC3B (mucin 3B, cell surface associated)
- MYBPC3 (myosin binding protein C3)
- MYL10 (myosin light chain 10)
- N4BP2L1 (NEDD4 binding protein 2 like 1)
- NFASC (neurofascin)
- NPPA (natriuretic peptide A)
- NPY6RP (neuropeptide Y receptor Y6, pseudogene)
- NR1H4 (nuclear receptor subfamily 1 group H member 4)
- NR2E3 (nuclear receptor subfamily 2 group E member 3)
- NR6A1 (nuclear receptor subfamily 6 group A member 1)
- OR52A1 (olfactory receptor family 52 subfamily A member 1)
- OTOR (otoraplin)
- PAOX (polyamine oxidase)
- PART1 (prostate androgen-regulated transcript 1)
- PBRM1 (polybromo 1)
- PDCD2 (programmed cell death 2)
- PDGFA (platelet derived growth factor subunit A)
- PLEKHS1 (pleckstrin homology domain containing S1)
- PLK3 (polo like kinase 3)
- PPP4R4 (protein phosphatase 4 regulatory subunit 4)
- RGS1 (regulator of G protein signaling 1)
- RIMS3 (regulating synaptic membrane exocytosis 3)
- RND1 (Rho family GTPase 1)
- RPL10L (ribosomal protein L10 like)
- RYR1 (ryanodine receptor 1)
- SAPCD1 (suppressor APC domain containing 1)
- SCD (stearoyl-CoA desaturase)
- SCN11A (sodium voltage-gated channel alpha subunit 11)
- SGCD (sarcoglycan delta)
- SLC26A4 (solute carrier family 26 member 4)
- SMO (smoothened, frizzled class receptor)
- SPRR1B (small proline rich protein 1B)
- STAT3 (signal transducer and activator of transcription 3)
- STXBP5L (syntaxin binding protein 5L)
- SUGP1 (SURP and G-patch domain containing 1)
- SULT2B1 (sulfotransferase family 2B member 1)
- SVIL (supervillin)
- SWAP70 (switching B cell complex subunit SWAP70)
- TAOK2 (TAO kinase 2)
- TCF15 (transcription factor 15)
- THBD (thrombomodulin)
- TMEM63A (transmembrane protein 63A)
- TMT1A (thiol methyltransferase 1A)
- TNS1 (tensin 1)
- UCHL1 (ubiquitin C-terminal hydrolase L1)
- VAX2 (ventral anterior homeobox 2)
- ZBTB33 (zinc finger and BTB domain containing 33)
- ZNF141 (zinc finger protein 141)

Decreased expression (97):
ADGRB2, AHDC1, ANXA2P1, CAPN15, CCL2, CCNO, CD68, CD82, CDKAL1, CDT1, CGREF1, CHRNB1, CLCA1, CLUHP3, DBR1, DMTN, EGLN3, EHD3, EYA3, FAM50B, FAM86C1P, FBXO2, FKBP5, FRMPD1, FRS3,
GLS2, GRM4, H1-3, H2AC18, H2BC15, H2BC17, HDAC7, HOXA4, HOXC10, HOXC13, HPR, IL15RA, IL36RN, IL4R, KDM8, KIRREL1, KRT34, LOC100287590, LOC257152, LTC4S, MINDY3, MRPS18C, MTSS2, MYL9, NAALAD2,
NACA2, NFKBIL1, NOCT, NTSR1, ODF2, OR2F1, PCOTH, PID1, PLAG1, PLCB3, POLL, PRF1, PRM2, PRRG2, PRSS53, PTK6, QTRT1, RAB36, RAPGEFL1, RIBC2, SCEL, SCG2, SDAD1, SLC12A6, SLC16A6,
SLC3A1, SLC4A3, SLC5A2, SSBP3, SULT1B1, TAGLN, TASL, TBC1D22B, TBKBP1, TLN1, TMEM212, TSSC4, USP20, VWA1, XAB2, ZBTB22, ZNF140, ZNF37BP, ZNF41, ZNF480, ZW10, ZYX
